C6orf136
Homo sapiens, CM4AI KOLF21J CRISPRi Gene Perturbation Atlas, Harmonizome

Up-regulated genes (248):
AASDHPPT ABCA4 ABHD1 ACE2 ADAM2 ADAMDEC1 ADAT2 ADGRE3 AFF4 AGXT2 AKAP1 ALDH8A1 ALPG AMMECR1 ANAPC11 ANG ANTXRL APOBEC3G ATG2A ATP5MGL BSX BTBD16 BTN3A3 C17orf107 C19orf38
C1orf87 C22orf31 C2CD4D CALHM5 CARD9 CAV1 CCDC6 CCNA1 CCT8 CD300A CD34 CD38 CDCA7L CEP295NL CFAP65 CFAP70 CIMIP3 CIMIP5 CITED2 CLDN22 CLEC3A CMTM5 COL4A4 COL9A2 CRH
CTF1 CTTN CXCR5 CYP2F1 CYP4Z1 DAPP1 DGCR6 DIXDC1 DKKL1 DMP1 DOCK2 DPEP1 DPP7 DRC11L DUOXA1 EHF ELAVL4 ENPP6 ENTPD2 ESAM FAM237A FBXO32 FCGRT FETUB FPR2
GAGE10 GALNTL5 GC GDF6 GGT5 GHRH GJD2 GNAT3 GOLGA6L7 GOLGA8T GP2 GPR15LG GPR17 GPR6 H1-4 H2AC1 H2AC6 H2BC1 H3-7 HABP4 HAS1 HEATR9 HOGA1 HUS1B IGF1R
IL17REL ILDR2 IMPG2 INAVA INHBC IRF5 IRX3 IRX4 ISM2 ITGAM ITGB8 ITPKA KBTBD8 KCNU1 KHDC3L KIAA1549 KLKB1 KLLN KY LIN37 LMOD2 LRBA LRRC31 LRRC58 LRRC61
LRRC71 LRRIQ4 LYZ MAGI2 MAN2A2 MAP1B MAP3K19 MCRIP2 MEIS1 MEPE METTL24 MLIP MNX1 MRPL21 MRPL53 MS4A4E MYOM3 NDUFV2 NOTO NOX1 NPFFR1 NRAP NSG2 NSMCE4A OCM
OR10A2 OR2I1 OR5H2 OR6B1 OVGP1 P3H4 PADI3 PCDHA7 PDCD1LG2 PDE6A PELI1 PITX2 PKNOX1 PKP1 PLA2G2C PLAAT2 POU3F3 PPEF2 PPTC7 PRR18 PRRT1B PRRT4 PRSS22 PTGER4 PTGFR
PTGS2 PTP4A1 PTPN20 PTPN7 PTPRH RAPSN RBM24 RHCG RIIAD1 RIMBP2 RNASE9 RPH3A RRAD RSPH10B SAA1 SBK3 SDHB SERINC4 SERPINB3 SLC25A45 SLC27A4 SLC28A3 SLC38A8 SMARCE1 SMIM47
SMPX SNW1 SPATA22 SPATA31G1 SPDYE9 SPEM2 SRL SST SSTR3 STC2 STEAP4 SYCP3 SYT15 SYT15B SYTL4 SYTL5 TAF9B TET2 TEX12 TMC2 TMEM191B TMEM275 TMPPE TMPRSS3 TMPRSS4
TMPRSS7 TNNI1 TPD52L1 TREM1 TRIM73 TSPO2 TTC36 UBAC1 UBE2V1 UGP2 UNC13C USP45 VAV1 VPS54 VWC2L WFDC8 WFDC9 ZFAND1 ZFX ZNF446 ZNF556 ZNF561 ZP2
